Organism: Homo sapiens
Source: CM4AI KOLF21J CRISPRi Gene Perturbation Atlas, Harmonizome

Up-regulated genes (382):
ABCD1, ABCE1, ABCG8, ACBD4, ACKR4, ACSL1, ADCY7, ADGRV1, ADM2, ADORA2B, AFM, AJAP1, AKAP3, ALPK1, ANKRD37, ANO8, ARHGAP6, ARRB1, AS3MT, ASB14, ATP5MF, ATXN7L1, B3GLCT, BCAN, BEST2,
BEX5, BIK, BLTP2, BOLA2B, BRD1, BRD7, BRPF3, C16orf46, C19orf84, C1orf202, C1orf74, C2CD2L, C6orf118, CACNB1, CAMK1G, CAMK2N2, CASP10, CASQ1, CAT, CBX7, CCDC194, CCDC88B, CD247, CD4, CD53,
CDH12, CDK15, CDKN1A, CEMIP, CEND1, CFAP263, CFAP36, CFAP418, CFAP65, CFAP77, CFAP91, CFL2, CHGB, CITED1, CMTM5, COLEC11, COQ6, COXFA4, CPA6, CRYBB2, CRYL1, CSF1, CST6, CXCL5, CYB561A3,
CYP11A1, CYP7B1, DACH1, DCST2, DDIT3, DDX43, DEPTOR, DEUP1, DIPK2A, DLX4, DNAJB13, DNASE2, DTNBP1, DUOX2, DUS3L, DYNC2I2, DYNLT3, EHHADH, EIF1AD, EMILIN3, EPHA5, FA2H, FAM171B, FAM186B, FAM43A,
FAM47E, FAM78A, FAM86B1, FBP2, FBXO31, FBXO43, FCSK, FGF1, FGF11, FGF2, FGFR3, FILIP1, FLYWCH1, FMNL1, FNDC4, FOXN3, FOXN4, FTO, FUT4, FYB2, G0S2, G3BP2, GAL3ST4, GALE, GALNT16,
GARIN1A, GATA4, GDF15, GFM2, GHDC, GLB1L, GLP1R, GLYATL1, GMPPA, GNAZ, GNG3, GPN3, GPR34, GPRIN3, GPSM1, GSS, GUCY1B1, H2AC15, H4C16, H4C5, HIPK4, HLA-B, HLA-DPA1, HPSE, HTR1A,
HTR3E, ID4, IFFO1, IFFO2, IFI35, IFIT5, IGF2BP1, IGFLR1, IGSF10, ILDR1, INO80B, ITGA4, ITGB1BP2, ITPRIP, ITPRIPL2, JUN, KBTBD6, KCNG2, KCNIP2, KCNJ2, KCNQ1, KCTD16, KCTD18, KDM1A, KEL,
KIAA1614, KIFAP3, KL, KLHL17, KRABD3, KREMEN2, KRTDAP, LEKR1, LINC02798, LIPT1, LMTK2, LOC112694756, LRRC37A3, LRRC46, MACROH2A2, MAN2B1, MARVELD1, MBD1, MBD6, MCOLN1, MEGF9, METTL15, MGST2, MICALL2, MKX,
MOGAT1, MPHOSPH10, MPZL3, MSRB3, MTFR1L, MTMR11, MYO18B, NAIF1, NALCN, NAP1L5, NAT9, NBPF14, NBPF15, NFKBIE, NIPSNAP3A, NME9, NOSTRIN, NOVA1, NRIP3, NTNG2, NUMBL, NUP62, NXPH3, OLFM3, OTUD1,
OXER1, PAQR4, PAQR6, PCSK4, PELI2, PEX7, PHLDA3, PHLDB3, PHYHD1, PIGC, PKD1, PLBD1, PLP2, POP7, PPM1G, PRAM1, PROCR, PRRG2, PTPN18, R3HCC1, RAB23, RAB43, RAPGEF3, RCN3, REPIN1,
RGL1, RGPD1, RHPN1, RMI2, RNF128, RNF212B, ROGDI, RPRM, RPS13, RPS25, RTL4, RXRB, SAMD13, SAXO5, SAXO6, SBF1, SEC31B, SEC61A2, SEM1, SEPSECS, SERP2, SEZ6, SF3B1, SFN, SH2D3C,
SHFL, SHKBP1, SIRPB2, SLAIN2, SLC12A5, SLC25A28, SLC37A2, SLC39A13, SLC41A3, SLC52A3, SLC8A3, SLC8B1, SLC9C1, SLITRK5, SMIM1, SMIM15, SNX1, SNX16, SNX32, SOCS3, SOCS5, SPAG17, SPATA18, SPDYE17, SPN,
SPTBN1, SRP54, SSC5D, SSPN, ST6GALNAC4, ST6GALNAC6, STK16, STX1B, SUSD6, SV2B, SYDE1, SYN1, SYNPO2L, TBC1D12, TCF19, TEDC1, TFAP2E, TGFBR2, THAP6, THBS4, TIFA, TIMP4, TLCD5, TMC4, TMEM198,
TMEM59L, TMEM91, TNFRSF11B, TNFSF12, TNNI3K, TRAPPC14, TRPC7, TRPV4, TSC22D1, TSPAN11, TSPAN3, TSSK6, TTC38, TXNRD3, UBE2Z, UBXN8, UIMC1, UMODL1, UQCC5, USP30, USP35, VARS2, VASH1, VDR, WASHC1,
WDR5B, WNT3, WNT5A, WNT9B, XPA, YPEL2, ZBTB49, ZC2HC1C, ZC3H12A, ZC3H13, ZCCHC18, ZEB1, ZFP41, ZFYVE27, ZKSCAN7, ZNF146, ZNF154, ZNF155, ZNF184, ZNF185, ZNF234, ZNF316, ZNF337, ZNF497, ZNF559,
ZNF568, ZNF599, ZNF667, ZNF777, ZNF841, ZNF845, ZSCAN30

Silenced gene: MYBBP1A
